Gene set: chlorpropamide-1594
Species: Homo sapiens
Database: Enrichr library Old CMAP
Set type: genes differentially expressed after treatment with a drug or compound
Resource: http://www.broadinstitute.org/cmap/

Up-regulated or higher (100):
GMPPB, RHOH, MED17, PPP3R1, WWP2, ACSL4, NPPA, HEXIM1, PCIF1, STX6, CDK13, TRMT2A, TMEM161A, SPDEF, ATP11A, TBC1D30, DHFR, DBF4, BPI, BICD1, SEC23IP, NEMP1, SPEN, CSNK2A1, RAB5C,
MBNL1, BCAN, SOS1, MZF1, TMED7, IGFBP7, NCR2, SPG7, PDE3B, IQCK, RABEPK, KCNA3, HFE, CA7, ASAP1-IT1, SIKE1, RARG, APLP2, TNFRSF21, MST1, ANP32A, CYB561, HMGCS1, RAB6B, NDUFS8,
ENTREP3, SIK3, TCN1, ASCC1, ADGRA2, MTMR6, GGA1, SNX11, C6orf47, LDB1, MOSPD2, CRTAP, SEMA4G, SUPT6H, SMARCD1, ZNF770, SMC2, EIF5B, ST7, ENOX2, TMEM267, SRSF7, GNL3L, MAPK8IP3, SETD1B,
UBXN2B, CDK19, ATXN2, ENAH, ARB2A, NDE1, SLC16A1, ANKRD12, STK16, SEC22B, VPS13D, G0S2, H2BC6, PTBP3, PPM1A, NXPH3, CANT1, IRF2BP1, PLCD1, RNF144A, GALNS, NFKB2, ELF4, SIDT2, ARMCX3

Down-regulated or lower (100):
- AAAS (aladin WD repeat nucleoporin)
- ACOT8 (acyl-CoA thioesterase 8)
- ACVR2A (activin A receptor type 2A)
- ANXA6 (annexin A6)
- ARF5 (ARF GTPase 5)
- ARHGAP4 (Rho GTPase activating protein 4)
- ARMC7 (armadillo repeat containing 7)
- BANP (BTG3 associated nuclear protein)
- BIN2 (bridging integrator 2)
- C11orf68 (chromosome 11 open reading frame 68)
- C8orf44 (chromosome 8 putative open reading frame 44)
- C9ORF38
- CARD9 (caspase recruitment domain family member 9)
- CCZ1B (CCZ1B vacuolar protein trafficking and biogenesis associated)
- CD82 (CD82 molecule)
- CDK9 (cyclin dependent kinase 9)
- CENPM (centromere protein M)
- CER1 (cerberus 1, DAN family BMP antagonist)
- CIDEC (cell death inducing DFFA like effector c)
- CLPB (ClpB family mitochondrial disaggregase)
- CSAD (cysteine sulfinic acid decarboxylase)
- DCLRE1B (DNA cross-link repair 1B)
- DDX50 (DExD-box helicase 50)
- DLST (dihydrolipoamide S-succinyltransferase)
- DNAJC3 (DnaJ heat shock protein family (Hsp40) member C3)
- DNAJC7 (DnaJ heat shock protein family (Hsp40) member C7)
- DPF2 (double PHD fingers 2)
- DPH2 (diphthamide biosynthesis 2)
- DRAP1 (DR1 associated protein 1)
- FADD (Fas associated via death domain)
- FBXL6 (F-box and leucine rich repeat protein 6)
- FES (FES proto-oncogene, tyrosine kinase)
- FGR (FGR proto-oncogene, Src family tyrosine kinase)
- FLJ10213
- GDI1 (GDP dissociation inhibitor 1)
- GPR63 (G protein-coupled receptor 63)
- GUSBP3 (GUSB pseudogene 3)
- H1-2 (H1.2 linker histone, cluster member)
- H2AC25 (H2A clustered histone 25)
- HOOK2 (hook microtubule tethering protein 2)
- HRAS (HRas proto-oncogene, GTPase)
- IFI6 (interferon alpha inducible protein 6)
- IFIT1 (interferon induced protein with tetratricopeptide repeats 1)
- IRF7 (interferon regulatory factor 7)
- KDELR1 (KDEL endoplasmic reticulum protein retention receptor 1)
- KIF3B (kinesin family member 3B)
- KRABD4 (KRAB domain containing 4)
- LILRA6 (leukocyte immunoglobulin like receptor A6)
- LOC157627
- LOC285830
- MFSD12 (major facilitator superfamily domain containing 12)
- MGA (MAX dimerization protein MGA)
- MGC2752
- MPDU1 (mannose-P-dolichol utilization defect 1)
- NAA15 (N-alpha-acetyltransferase 15, NatA auxiliary subunit)
- NAGPA (N-acetylglucosamine-1-phosphodiester alpha-N-acetylglucosaminidase)
- NCAPG2 (non-SMC condensin II complex subunit G2)
- NRGN (neurogranin)
- NUP93 (nucleoporin 93)
- OCEL1 (occludin/ELL domain containing 1)
- OGDH (oxoglutarate dehydrogenase)
- OR2C1 (olfactory receptor family 2 subfamily C member 1)
- PARP16 (poly(ADP-ribose) polymerase family member 16)
- PEF1 (penta-EF-hand domain containing 1)
- PELP1 (proline, glutamate and leucine rich protein 1)
- PITPNM1 (phosphatidylinositol transfer protein membrane associated 1)
- PLEKHA2 (pleckstrin homology domain containing A2)
- PODNL1 (podocan like 1)
- PRKAG1 (protein kinase AMP-activated non-catalytic subunit gamma 1)
- PRRG1 (proline rich and Gla domain 1)
- PTBP2 (polypyrimidine tract binding protein 2)
- RAB11FIP5 (RAB11 family interacting protein 5)
- RAD54L (RAD54 like)
- RNH1 (ribonuclease/angiogenin inhibitor 1)
- RPAP1 (RNA polymerase II associated protein 1)
- RPS6KB2 (ribosomal protein S6 kinase B2)
- SASH3 (SAM and SH3 domain containing 3)
- SDF2L1 (stromal cell derived factor 2 like 1)
- SGK1 (serum/glucocorticoid regulated kinase 1)
- SLC12A2 (solute carrier family 12 member 2)
- SLC29A2 (solute carrier family 29 member 2)
- SLC35H1 (solute carrier family 35 member H1)
- SLC9A8 (solute carrier family 9 member A8)
- SNRNP35 (small nuclear ribonucleoprotein U11/U12 subunit 35)
- SPI1 (Spi-1 proto-oncogene)
- SSR3 (signal sequence receptor subunit 3)
- SUZ12P1 (SUZ12 pseudogene 1)
- TSPAN32 (tetraspanin 32)
- TTC4 (tetratricopeptide repeat domain 4)
- U2AF1 (U2 small nuclear RNA auxiliary factor 1)
- UBE2NL (ubiquitin conjugating enzyme E2 N like (gene/pseudogene))
- UBQLN4 (ubiquilin 4)
- UNC13B (unc-13 homolog B)
- WDR47 (WD repeat domain 47)
- WDR76 (WD repeat domain 76)
- XRCC1 (X-ray repair cross complementing 1)
- YIPF1 (Yip1 domain family member 1)
- ZNF197 (zinc finger protein 197)
- ZSCAN9 (zinc finger and SCAN domain containing 9)
- ZW10 (zw10 kinetochore protein)
